HDSigDB Human 2021
Organism: Homo sapiens
Source: Enrichr
Each entry lists gene signatures collected for Huntington's disease research.

AR-ATXN3 Shared Co-Expressed Genes In HD-associated Brain Region PMID29249939: ECEL1, FMO2, OXTR, GPR149, APOC1
BAC HD Down-Regulated Genes In Standard Environment GSE107259: SYT10, ADGRV1, HACL1, NTS, MSANTD1, SLC22A5
Base Excision Repair Step 3B: Long-Patch DNA Re-synthesis And Ligation CHDI110: POLD1, LIG1, HMGB1, FEN1, POLB, POLE, PCNA
CA3 Overexpressed Genes Compared To CA1 Ginsberg PMID15861457: NTRK1, GRIA2, JUND, APP, ACTG1, SNCA, ACTB, GRIA1
Classical Priming Pathway Genes Down-Regulated In Old Vs Young Microglia PMID24162652: PYCARD, IL18, GADD45GIP1, TYMP, TXNIP, NLRP3, IL15
DNA Damage Repair: Cell Survival CHDI110: CREB1, CRTC1, BDNF, PARP1, APEX1, SIRT1
Differentially Expressed Genes In Gastrocnemius Of HD Q175 Mice PMID26900923: JUNB, ABHD1, EGR3, HTT, FOSB, NR4A2, ARC
Differentially Expressed Genes In Striatum Of Pin1 KO HdhQ111 Mice GSE64478: SLC25A41, PAX3, PERM1, LGALS4, PIN1, NUDT16L2P
Differentially Expressed Insoluble Proteins In Hippocampus Of 5 Wk R6/2 Mice PXD004973: TIGD2, GNG2, ENDOD1, TRA2A, RPS17, PHIP
Differentially Expressed Proteins In Cortex Of 6 Mon HD Q175 Mice Vs Q20 PXD005485: CRYAB, ENPP6, ZNF365, HTT, DNAJB1, LRCH2, USP11
Down-regulated Genes In HdhQ111 Mice Treated With Htt ASOs Vs Control GSE97101: SCUBE2, RASL11A, TEK, HIF3A, ELN
Down-regulated Genes In SMN-C3 Treated SMA Fibroblasts GSE62540: PDXDC1, PDXDC2P, HLTF, TENT2, DIAPH3, STEAP2, GALC
Down-regulated Genes In Blood From The 75 Wk Vs 40 Wk WT Mice GSE108069: KCNH2, TEX22, ASB18, KCNH3, WDR27, TAS2R41, KCNU1, CCL21
Down-regulated Genes In Cerebellar Nuclei Of ATXN3-dupKI HOM Mice GSE117605: IL33, SGK1, AGT, CA2, KLK6
Down-regulated Genes In Cerebellum Of Dox Treated FRDAkd Mice After 4 Wk Rescue Vs WT Mice GSE98790: CYB5R3, GPR17, FXN, RAB31, TNC
Down-regulated Genes In Dorsal Root Ganglia Of Dox Treated FRDAkd Mice After 4 Wk Rescue GSE98790: HSPA1B, HSPA1A, DKK3, FLT1, ELN, LY86
Down-regulated Genes In Dorsal Root Ganglia Of Dox Treated FRDAkd Mice At 12 Wk GSE98790: RUSC2, SS18L1, TOLLIP, LTO1, PFKL, RAB31, EPAS1
Down-regulated Genes In Dorsal Root Ganglia Of Dox Treated FRDAkd Vs WT Mice At 12 Wk GSE98790: PFKL, LTO1, WT1, CTNNAL1, EPAS1
Down-regulated Genes In Dorsal Root Ganglia Of Dox Treated FRDAkd Vs WT Mice At 20 Wk GSE98790: CNTFR, BMP7, LTO1, SNX4, PFKL, EPAS1
Down-regulated Genes In Gastrocnemius Of HD Q175 Mice PMID26900923: JUNB, EGR3, HTT, FOSB, NR4A2, ARC
Down-regulated Genes In Prefrontal Cortex Of N171-82Q Mice GSE107613: CPNE9, LAMP5, SUSD2, PLK5, DDIT4L
Down-regulated Insoluble Proteins In Cerebellum Of 12 Wk R6/2 Mice PXD004973: ACSS1, GNG7, PIP5K1B, BRK1, ERI3, NEO1, MRC2
Down-regulated Insoluble Proteins In Hippocampus Of 5 Wk R6/2 Mice PXD004973: TIGD2, ENDOD1, TRA2A, RPS17, PHIP
Down-regulated Proteins In Cerebellum Of 6 Mon HD Q175 Mice Vs Q20 PXD005526: CAMK4, CDK19, HTT, TCERG1, NAB2, GRM4, KMT2D, ETNPPL
Down-regulated Proteins In Cerebrospinal Fluid Of 12 Wk R6/2 Mice PXD004973: PPP5C, ALDH1L2, ALDH1L1, RBBP9, PTMA
Expression In Brain Stem Of Atxn2 Knock-In Spinocerebellar Ataxia 2 Mice GSE39640: ALDH2, P2RX7, FBXW8, UBB, UBC, P2RX4, ADAM1A, MSI1
Expression In Cerebellum Of Atxn2 Knock-In Spinocerebellar Ataxia 2 Mice GSE39640: P2RX7, FBXW8, UBB, UBC, P2RX4, ADAM1A, NIPSNAP2, CALN1
Genes Changed In Cerebellum Of Dox Treated FRDAkd Mice After 4 Wk Rescue Vs WT Mice GSE98790: PIGZ, CYB5R3, CABP2, GPR17, FXN, RAB31, TNC
Genes Changed In Cortex From The 75 Wk MJD84.2 Mice GSE107958: IL33, RNF43, ENPP6, CHDH, CA2
Genes Changed In Dorsal Root Ganglia Of Dox Treated FRDAkd Vs WT Mice At 12 Wk GSE98790: TBXAS1, CTNNAL1, LTO1, WT1, PFKL, EMID1, EPAS1
Genes Changed In Induced Q74 PC12 Cells Treated With PromISR-3 Vs Vehicle GSE119557: HEXB, VDR, PTPRR, PIGX, SHMT1
Genes Changed In Prefrontal Cortex Of N171-82Q Mice GSE107613: CPNE9, LAMP5, SUSD2, PRDM8, PLK5, DDIT4L, PRNP
Genes Down-Regulated In Expression In Brain Stem Of Atxn2 Knock-In Spinocerebellar Ataxia 2 Mice GSE39640: ALDH2, P2RX7, ADAM1A, UBB, UBC, P2RX4, MSI1
Genes Down-Regulated In Expression In Cerebellum Of Atxn2 Knock-In Spinocerebellar Ataxia 2 Mice GSE39640: P2RX7, ADAM1A, UBB, UBC, P2RX4, NIPSNAP2
Genes Down-Regulated In HD Grade 3 Markers In Human Cerebellum (HG-U133B) GSE3790: CREB5, MRAP2, DOK7, EPN3, TTC22
Genes Down-Regulated In HD Markers In Human Cerebellum (HG-U133B) E-AFMX-6: DUSP4, EGR4, GPLD1, ZP2, LAMB1, SCG2, DCLK1
Genes Down-Regulated In Human Blood Methylation Profiling In Fragile X Syndrome GSE41273: SMARCA4, RCCD1, MAPK1, KGD4, CACNA1G, CCDC85B, SEMA4D, PRDM16
Genes Down-Regulated In Influence Of TP-10 On Striatal Expression In WT Mice GSE40377: GASK1B, AGO4, CAMKK2, PTPRVP, CLSPN, FST, COL6A2, RASGEF1C
Genes Down-Regulated In Myotonic Dystrophy 1 Vs Non-Myotonic Dystrophy Markers In Human Skeletal Muscle GSE48828: HNRNPAB, SLC38A1, DYNC1I1, NNMT, TUBA1C
Genes Down-Regulated In Astrocytes Of HdhQ50 Vs HdhQ20 PMID32681824: AZIN2, TPD52, ELOVL7, AIM2, HTR2C
